Set: CPC013 MCF7 6H-BRD-K35638681-10.0
Species: Homo sapiens
Database: Enrichr library LINCS L1000 Chem Pert
Set type: genes differentially expressed after treatment with a drug or compound
Resource: https://clue.io/

Up-regulated or higher (94):
ODR4 NPHP4 CLOCK CALY MAGEB2 CBLL1 ALPG DCAF11 CASP10 C1orf56 COX7A2 KAT8 CLEC7A NPRL3 ATAD2 CCR1 CFH CALU EIF5A ASMTL IGHM BTN3A2 ZNF132 AMDHD2 IL22RA1
TRIM13 SSBP2 EPN2 GATA3 EPM2A PGGHG ATF2 XK CDC14B FBXO11 GAR1 ADGRG1 IPO9 ERG28 ARID5B CCNA2 ITGB5 FUBP1 CLN5 APEH COCH PROS1 RENBP EI24 CRYZ
CCL5 COLGALT2 ATP2B1 PLS1 CCDC144A AK2 CHN2 DBP ESR1 FGA COX7B BCL10 TMEM38B EHMT1 PTK2B ATP2C1 CASKIN2 ADH5 EIF3M PRKAG2 CAPN10 POU3F2 DHX9 BTF3P11 DYNC1LI2
CARMIL1 SYNE2 MARS1 ADCY9 TM4SF1 ENTREP3 GRM4 TMEM230 LSM14A KNG1 LOX GRIK1 ABCC6 ARHGAP35 BCR ADCYAP1 ENPP1 TBC1D31 INE1

Down-regulated or lower (28):
- ABHD2 (abhydrolase domain containing 2, acylglycerol lipase)
- AKR1B1 (aldo-keto reductase family 1 member B)
- ALDH6A1 (aldehyde dehydrogenase 6 family member A1)
- APBB2 (amyloid beta precursor protein binding family B member 2)
- BAHD1 (bromo adjacent homology domain containing 1)
- BCL2 (BCL2 apoptosis regulator)
- BSPRY (B-box and SPRY domain containing)
- CLASP2 (cytoplasmic linker associated protein 2)
- CTNNA1 (catenin alpha 1)
- DHRS9 (dehydrogenase/reductase 9)
- DNAJC1 (DnaJ heat shock protein family (Hsp40) member C1)
- DPP6 (dipeptidyl peptidase like 6)
- EED (embryonic ectoderm development)
- GNAS (GNAS complex locus)
- GNPAT (glyceronephosphate O-acyltransferase)
- GOSR2 (golgi SNAP receptor complex member 2)
- GRIN2C (glutamate ionotropic receptor NMDA type subunit 2C)
- HRC (histidine rich calcium binding protein)
- ICAM3 (intercellular adhesion molecule 3)
- KLHL21 (kelch like family member 21)
- LINC01565 (long independently transcribed non-coding RNA 1565)
- NALF2 (NALCN channel auxiliary factor 2)
- NIPSNAP2 (nipsnap homolog 2)
- NOSIP (nitric oxide synthase interacting protein)
- SESN1 (sestrin 1)
- STAT3 (signal transducer and activator of transcription 3)
- WASHC3 (WASH complex subunit 3)
- ZNF586 (zinc finger protein 586)
